Organism: Homo sapiens
Source: Harmonizome dataset LINCS L1000 CMAP Signatures of Differentially Expressed Genes for Small Molecules
Set type: small molecule perturbation
Association: gene-small molecule associations by differential expression of gene following small molecule perturbation
Measurement: gene expression by L1000 assay

Increased expression (43):
1060P11.3, ABHD4, UPP1, CTTN, LGALS4, ATF3, COL11A1, SLC47A1, GAREM1, ME1, SLC39A14, CDKN1A, ITM2C, ALDOB, CHIC2, PCSK1N, MAFF, ZNF274, AKR1B10, VEGFA, STC2, SLC7A11, KRT6B, BMP7, MAP1LC3B,
GADD45A, DNAJC6, PTX3, NEAT1, UFM1, SNX13, DSG3, RHCG, NUPR1, CDV3, GADD45B, CEBPG, CD55, PROM1, SQSTM1, COXFA4L2, DDIT4, SPINK1

Decreased expression (78):
- CCNA2 (cyclin A2)
- ADGRE5 (adhesion G protein-coupled receptor E5)
- MYOF (myoferlin)
- ANXA3 (annexin A3)
- ARHGAP29 (Rho GTPase activating protein 29)
- LRIG1 (leucine rich repeats and immunoglobulin like domains 1)
- LIPA (lipase A, lysosomal acid type)
- KIF20A (kinesin family member 20A)
- PIP (prolactin induced protein)
- NRIP1 (nuclear receptor interacting protein 1)
- ARL6IP5 (ARF like GTPase 6 interacting protein 5)
- AURKB (aurora kinase B)
- LGALS3BP (galectin 3 binding protein)
- PTGIS (prostaglandin I2 synthase)
- SLC16A3 (solute carrier family 16 member 3)
- PLK1 (polo like kinase 1)
- NES (nestin)
- TGFBR2 (transforming growth factor beta receptor 2)
- SPDEF (SAM pointed domain containing ETS transcription factor)
- TM4SF1 (transmembrane 4 L six family member 1)
- G0S2 (G0/G1 switch 2)
- POLE2 (DNA polymerase epsilon 2, accessory subunit)
- IL1B (interleukin 1 beta)
- IFRD2 (interferon related developmental regulator 2)
- STEAP1 (STEAP family member 1)
- AURKA (aurora kinase A)
- CCNB2 (cyclin B2)
- CDC42EP3 (CDC42 effector protein 3)
- DLGAP5 (DLG associated protein 5)
- KIF23 (kinesin family member 23)
- CTSG (cathepsin G)
- ALCAM (activated leukocyte cell adhesion molecule)
- BUB1 (BUB1 mitotic checkpoint serine/threonine kinase)
- TSPAN6 (tetraspanin 6)
- IGF1 (insulin like growth factor 1)
- S100A4 (S100 calcium binding protein A4)
- PBX1 (PBX homeobox 1)
- PRKAR2B (protein kinase cAMP-dependent type II regulatory subunit beta)
- SERPINE2 (serpin family E member 2)
- HEXIM1 (HEXIM P-TEFb complex subunit 1)
- KPNA2 (karyopherin subunit alpha 2)
- PCLAF (PCNA clamp associated factor)
- IFIT1 (interferon induced protein with tetratricopeptide repeats 1)
- NCAPG (non-SMC condensin I complex subunit G)
- RGS2 (regulator of G protein signaling 2)
- VCAN (versican)
- CTSH (cathepsin H)
- PCNA (proliferating cell nuclear antigen)
- CDC42EP4 (CDC42 effector protein 4)
- DUSP4 (dual specificity phosphatase 4)
- CEP55 (centrosomal protein 55)
- MAD2L1 (mitotic arrest deficient 2 like 1)
- TOP2A (DNA topoisomerase II alpha)
- HOXB2 (homeobox B2)
- PSMB8 (proteasome 20S subunit beta 8)
- BIRC5 (baculoviral IAP repeat containing 5)
- LOXL1 (lysyl oxidase like 1)
- KIF11 (kinesin family member 11)
- PLS1 (plastin 1)
- PBK (PDZ binding kinase)
- TSPAN13 (tetraspanin 13)
- MLPH (melanophilin)
- IFI16 (interferon gamma inducible protein 16)
- CCDC85B (coiled-coil domain containing 85B)
- SMARCA1 (SNF2 related chromatin remodeling ATPase 1)
- KIF2C (kinesin family member 2C)
- ARHGEF3 (Rho guanine nucleotide exchange factor 3)
- CST7 (cystatin F)
- HMMR (hyaluronan mediated motility receptor)
- CDKN2A (cyclin dependent kinase inhibitor 2A)
- ALDH1A3 (aldehyde dehydrogenase 1 family member A3)
- CENPA (centromere protein A)
- TTK (TTK protein kinase)
- CCND1 (cyclin D1)
- ZCCHC24 (zinc finger CCHC-type containing 24)
- DHCR24 (24-dehydrocholesterol reductase)
- CA12 (carbonic anhydrase 12)
- ITGA3 (integrin subunit alpha 3)

Gene list: BRD-A68065211_2-[(chloroacetyl)(3-chlorophenyl)amino]-N-cyclohexyl-2-pyridin-3-ylacetamide_PC3_24.0_h_10.0_um
